LJP006 SKBR3 24H-GSK-2126458-1.11
Homo sapiens, Enrichr library LINCS L1000 Chem Pert

Set type: genes differentially expressed after treatment with a drug or compound
Resource: https://clue.io/

Up-regulated or higher (170):
DNAJC12, TOX3, POLR1D, TSC22D1, CDKN1A, CAMLG, CTSL, NDRG1, GALNT7, PRSS8, HEBP2, GPRC5A, EFNA1, REG3A, MAFF, SERPINB1, SNHG32, CEACAM6, AGR2, NCK2, WIPI1, IRS2, POLD4, PSD3, TSC22D3,
RGS10, ABCG1, SERPINB6, IRS1, FOXO4, AMIGO2, FXR1, RIOK3, TMC5, ARHGEF3, KCNN4, BNIP3L, FNBP1L, SRGN, TNNT1, TNS3, INPP4B, CPD, TFPI, ZNF217, TFF3, BCAS1, MUC5B, ATXN1, CST1,
SAT1, KDM3A, MYOF, CEACAM5, MLPH, NEDD9, MTUS1, GULP1, PTX3, MGLL, ANXA1, ZNF277, ERO1A, TIPARP, RPL36, GLRX, PHF3, DEPTOR, STXBP2, FOXO3, HSPA2, OXTR, PAPSS2, IFITM1, RAB9A,
GALNT6, DDAH2, H1-0, UBXN1, NPIPB3, LXN, CLDN10, SPTLC2, TIMP2, NMI, GCC2, MAGED2, EZR, MAP7, S100P, TOM1L1, HBP1, SCGB2A1, RAP1GAP, ISG20, CCNG2, LAMA3, PLIN2, MEIS1, GREM1,
LCMT1, KRT19, CD55, LRP10, HLA-E, PLIN3, DUSP4, FZD5, DARS1, SLC35A3, LAMP2, CEMIP, LEFTY1, TGIF1, CLDN4, CITED2, VPS28, ATP9A, COBL, KLF6, JUND, CASP7, ATP5MC2, GPR37, GDF15,
LCN2, UBE2B, CAPG, DSG2, EIF3D, SLC12A2, CBLB, HBD, IGBP1, TCF7L2, KLHL24, PGLS, CANT1, CDKN1C, SECISBP2L, IFI27, PLCB1, LGALS3, H2AC6, PCM1, PRKCH, ZNF185, MVP, HSD11B2, IER3,
GAB2, SLC2A10, BACE2, TFF1, CDK7, GPR137B, ELF3, PHLDA1, SYNJ2, P2RX4, HES1, PITPNC1, MARCKS, RAB11FIP1, DLK1, MUC16, NRIP1, ESR1, SP100, TMPRSS4

Down-regulated or lower (146):
- ABAT (4-aminobutyrate aminotransferase)
- ABCF2 (ATP binding cassette subfamily F member 2)
- ACOT7 (acyl-CoA thioesterase 7)
- ADH1B (alcohol dehydrogenase 1B (class I), beta polypeptide)
- AGT (angiotensinogen)
- AKR1B10 (aldo-keto reductase family 1 member B10)
- AKR1C2 (aldo-keto reductase family 1 member C2)
- ALDH2 (aldehyde dehydrogenase 2 family member)
- ASNS (asparagine synthetase (glutamine-hydrolyzing))
- ATAD2 (ATPase family AAA domain containing 2)
- ATP6V0E2 (ATPase H+ transporting V0 subunit e2)
- AURKB (aurora kinase B)
- BBOX1 (gamma-butyrobetaine hydroxylase 1)
- BIRC5 (baculoviral IAP repeat containing 5)
- BMP2 (bone morphogenetic protein 2)
- C1QBP (complement C1q binding protein)
- C1S (complement C1s)
- C3 (complement C3)
- CALD1 (caldesmon 1)
- CCL19 (C-C motif chemokine ligand 19)
- CCL2 (C-C motif chemokine ligand 2)
- CCNA2 (cyclin A2)
- CCND2 (cyclin D2)
- CDC25A (cell division cycle 25A)
- CDC7 (cell division cycle 7)
- CDK1 (cyclin dependent kinase 1)
- CDKN3 (cyclin dependent kinase inhibitor 3)
- CENPA (centromere protein A)
- CHEK2 (checkpoint kinase 2)
- CHRDL1 (chordin like 1)
- CKS2 (CDC28 protein kinase regulatory subunit 2)
- COL4A5 (collagen type IV alpha 5 chain)
- COL4A6 (collagen type IV alpha 6 chain)
- CSTA (cystatin A)
- CTPS1 (CTP synthase 1)
- CUL1 (cullin 1)
- CXCL13 (C-X-C motif chemokine ligand 13)
- CYB5A (cytochrome b5 type A)
- CYCS (cytochrome c, somatic)
- CYP1B1 (cytochrome P450 family 1 subfamily B member 1)
- CYP4B1 (cytochrome P450 family 4 subfamily B member 1)
- DCXR (dicarbonyl and L-xylulose reductase)
- DEGS1 (delta 4-desaturase, sphingolipid 1)
- DHCR24 (24-dehydrocholesterol reductase)
- DHCR7 (7-dehydrocholesterol reductase)
- EBP (EBP cholestenol delta-isomerase)
- EFEMP1 (EGF-like fibulin extracellular matrix protein 1)
- EZH2 (enhancer of zeste 2 polycomb repressive complex 2 subunit)
- FASN (fatty acid synthase)
- FCER1A (Fc epsilon receptor Ia)
- FEN1 (flap structure-specific endonuclease 1)
- FGL2 (fibrinogen like 2)
- FHL1 (four and a half LIM domains 1)
- G0S2 (G0/G1 switch 2)
- GAL (galanin and GMAP prepropeptide)
- GALNT14 (polypeptide N-acetylgalactosaminyltransferase 14)
- GCLM (glutamate-cysteine ligase modifier subunit)
- GOT2 (glutamic-oxaloacetic transaminase 2)
- GPX3 (glutathione peroxidase 3)
- GSTA1 (glutathione S-transferase alpha 1)
- GZMK (granzyme K)
- HACD3 (3-hydroxyacyl-CoA dehydratase 3)
- HLA-DQA1 (major histocompatibility complex, class II, DQ alpha 1)
- HLA-DQB1 (major histocompatibility complex, class II, DQ beta 1)
- HMGCS1 (3-hydroxy-3-methylglutaryl-CoA synthase 1)
- HMGCS2 (3-hydroxy-3-methylglutaryl-CoA synthase 2)
- HNRNPAB (heterogeneous nuclear ribonucleoprotein A/B)
- HSPA1A (heat shock protein family A (Hsp70) member 1A)
- HSPH1 (heat shock protein family H (Hsp110) member 1)
- ICMT (isoprenylcysteine carboxyl methyltransferase)
- ID1 (inhibitor of DNA binding 1)
- IDI1 (isopentenyl-diphosphate delta isomerase 1)
- IFRD2 (interferon related developmental regulator 2)
- IGHD (immunoglobulin heavy constant delta)
- IGKC (immunoglobulin kappa constant)
- IGL (immunoglobulin lambda locus)
- KIF20A (kinesin family member 20A)
- KRT13 (keratin 13)
- KRT14 (keratin 14)
- KRT15 (keratin 15)
- KRT17 (keratin 17)
- KRT5 (keratin 5)
- KRT6A (keratin 6A)
- KRT6B (keratin 6B)
- LBR (lamin B receptor)
- LIMCH1 (LIM and calponin homology domains 1)
- LMO3 (LIM domain only 3)
- LMO4 (LIM domain only 4)
- LTF (lactotransferrin)
- MAOA (monoamine oxidase A)
- MARS1 (methionyl-tRNA synthetase 1)
- MCM10 (minichromosome maintenance 10 replication initiation factor)
- MCM4 (minichromosome maintenance complex component 4)
- MELK (maternal embryonic leucine zipper kinase)
- MGP (matrix Gla protein)
- MS4A1 (membrane spanning 4-domains A1)
- MYBL1 (MYB proto-oncogene like 1)
- MYBL2 (MYB proto-oncogene like 2)
- MYCBP (MYC binding protein)
- NCAM1 (neural cell adhesion molecule 1)
- NOLC1 (nucleolar and coiled-body phosphoprotein 1)
- NOP16 (NOP16 nucleolar protein)
- PARP2 (poly(ADP-ribose) polymerase 2)
- PBK (PDZ binding kinase)
- PCCB (propionyl-CoA carboxylase subunit beta)
- PCNA (proliferating cell nuclear antigen)
- PEG10 (paternally expressed 10)
- PFN2 (profilin 2)
- PGAM1 (phosphoglycerate mutase 1)
- PHGDH (phosphoglycerate dehydrogenase)
- PLN (phospholamban)
- PLS3 (plastin 3)
- PPIC (peptidylprolyl isomerase C)
- PRMT1 (protein arginine methyltransferase 1)
- PSIP1 (PC4 and SRSF1 interacting protein 1)
- PTGDS (prostaglandin D2 synthase)
- PYCR1 (pyrroline-5-carboxylate reductase 1)
- RANBP1 (RAN binding protein 1)
- RCAN2 (regulator of calcineurin 2)
- RFC4 (replication factor C subunit 4)
- RFC5 (replication factor C subunit 5)
- RFX5 (regulatory factor X5)
- RRM2 (ribonucleotide reductase regulatory subunit M2)
- RTN1 (reticulon 1)
- S100A2 (S100 calcium binding protein A2)
- SLC16A1 (solute carrier family 16 member 1)
- SLC5A6 (solute carrier family 5 member 6)
- SLC7A5 (solute carrier family 7 member 5)
- SOBP (sine oculis binding protein homolog)
- SRM (spermidine synthase)
- ST7 (suppression of tumorigenicity 7)
- TCL1A (TCL1 family AKT coactivator A)
- TFAM (transcription factor A, mitochondrial)
- TGFBI (transforming growth factor beta induced)
- TMEM47 (transmembrane protein 47)
- TMEM97 (transmembrane protein 97)
- TMPO (thymopoietin)
- TP63 (tumor protein p63)
- TRA2B (transformer 2 beta homolog)
- TRIP13 (thyroid hormone receptor interactor 13)
- TSPYL5 (TSPY like 5)
- TUBA4A (tubulin alpha 4a)
- TUBG1 (tubulin gamma 1)
- TYMS (thymidylate synthetase)
- UBE2S (ubiquitin conjugating enzyme E2 S)
- ZWINT (ZW10 interacting kinetochore protein)
